Atazanavir (sulfate)_J82
Homo sapiens, Harmonizome dataset Tahoe Therapeutics Tahoe 100M Perturbation Atlas

Atazanavir (sulfate) perturbation in J82 cell line (Tahoe Therapeutics)

Set type: drug perturbation
Association: gene-drug perturbation associations by differential expression of gene following drug perturbation
Measurement: gene expression by RNA-seq

Increased expression (100):
- IGFBP3 (insulin like growth factor binding protein 3)
- GOLGA4 (golgin A4)
- ATP13A3 (ATPase 13A3)
- AKAP12 (A-kinase anchoring protein 12)
- SOD2 (superoxide dismutase 2)
- MCL1 (MCL1 apoptosis regulator, BCL2 family member)
- PALM2AKAP2 (PALM2 and AKAP2 fusion)
- FLNB (filamin B)
- PABPC1 (poly(A) binding protein cytoplasmic 1)
- B2M (beta-2-microglobulin)
- MSN (moesin)
- NUP58 (nucleoporin 58)
- F3 (coagulation factor III, tissue factor)
- STK4 (serine/threonine kinase 4)
- UGCG (UDP-glucose ceramide glucosyltransferase)
- LOX (lysyl oxidase)
- RABGEF1 (RAB guanine nucleotide exchange factor 1)
- HSP90B1 (heat shock protein 90 beta family member 1)
- CBFA2T2 (CBFA2/RUNX1 partner transcriptional co-repressor 2)
- AFF1 (ALF transcription elongation factor 1)
- UBC (ubiquitin C)
- ANXA1 (annexin A1)
- ARF4 (ARF GTPase 4)
- ITCH (itchy E3 ubiquitin protein ligase)
- GPR107 (G protein-coupled receptor 107)
- TMF1 (TATA element modulatory factor 1)
- GOLGA2 (golgin A2)
- PICALM (phosphatidylinositol binding clathrin assembly protein)
- MT2A (metallothionein 2A)
- MT1X (metallothionein 1X)
- EIF1 (eukaryotic translation initiation factor 1)
- N4BP2L2 (NEDD4 binding protein 2 like 2)
- PPFIA1 (PPFI scaffold protein A1)
- KMT2C (lysine methyltransferase 2C)
- ACBD3 (acyl-CoA binding domain containing 3)
- NKTR (natural killer cell triggering receptor)
- ZCCHC7 (zinc finger CCHC-type containing 7)
- NDRG1 (N-myc downstream regulated 1)
- CXCL8 (C-X-C motif chemokine ligand 8)
- SERPINE1 (serpin family E member 1)
- RND3 (Rho family GTPase 3)
- MYH9 (myosin heavy chain 9)
- PIK3C2A (phosphatidylinositol-4-phosphate 3-kinase catalytic subunit type 2 alpha)
- VMP1 (vacuole membrane protein 1)
- NAMPT (nicotinamide phosphoribosyltransferase)
- ARFGEF2 (ARF guanine nucleotide exchange factor 2)
- UBA6 (ubiquitin like modifier activating enzyme 6)
- SUCO (SUN domain containing ossification factor)
- DDX18 (DEAD-box helicase 18)
- LMAN1 (lectin, mannose binding 1)
- COPA (coat protein complex I subunit alpha)
- UBAP1 (ubiquitin associated protein 1)
- ESYT2 (extended synaptotagmin 2)
- TMEM165 (transmembrane protein 165)
- DTNA (dystrobrevin alpha)
- COPB1 (coat protein complex I subunit beta 1)
- SEC31A (SEC31 homolog A, COPII component)
- PHLDB2 (pleckstrin homology like domain family B member 2)
- SRP54 (signal recognition particle 54)
- GNAI3 (G protein subunit alpha i3)
- KTN1 (kinectin 1)
- SPTY2D1 (SPT2 chromatin protein domain containing 1)
- KDM6A (lysine demethylase 6A)
- SETD5 (SET domain containing 5)
- TPD52 (tumor protein D52)
- GOLPH3 (golgi phosphoprotein 3)
- ANKRD12 (ankyrin repeat domain 12)
- ODF2 (outer dense fiber of sperm tails 2)
- TMEM41B (transmembrane protein 41B)
- MKI67 (marker of proliferation Ki-67)
- COG5 (component of oligomeric golgi complex 5)
- NOP58 (NOP58 ribonucleoprotein)
- GOLT1B (golgi transport 1B)
- PCNP (PEST proteolytic signal containing nuclear protein)
- RAB6A (RAB6A, member RAS oncogene family)
- ADM (adrenomedullin)
- MAP3K20 (mitogen-activated protein kinase kinase kinase 20)
- TAOK3 (TAO kinase 3)
- SEMA3C (semaphorin 3C)
- HNRNPDL (heterogeneous nuclear ribonucleoprotein D like)
- DENND5A (DENN domain containing 5A)
- TBC1D23 (TBC1 domain family member 23)
- TSR1 (TSR1 ribosome maturation factor)
- CALU (calumenin)
- ADAM17 (ADAM metallopeptidase domain 17)
- VPS53 (VPS53 subunit of GARP complex)
- PGK1 (phosphoglycerate kinase 1)
- SMAP1 (small ArfGAP 1)
- MMP12 (matrix metallopeptidase 12)
- GOLGB1 (golgin B1)
- FAM120A (family with sequence similarity 120 member A)
- COG6 (component of oligomeric golgi complex 6)
- FOXJ3 (forkhead box J3)
- SEC24A (SEC24 homolog A, COPII component)
- MMAB (metabolism of cobalamin associated B)
- SEC61A1 (SEC61 translocon subunit alpha 1)
- RAB5A (RAB5A, member RAS oncogene family)
- NGLY1 (N-glycanase 1)
- DNAJC1 (DnaJ heat shock protein family (Hsp40) member C1)
- ATP2C1 (ATPase secretory pathway Ca2+ transporting 1)

Decreased expression (100):
NALF1 FTL HSP90AA1 HSPA5 DEK EXT1 ANXA2 TXNRD1 TRIO ASPH HSP90AB1 GLIS3 CCND1 PLCB4 POTEF HSPD1 HLA-B TENM3 TPM1 DCBLD2 AHNAK SEMA5A PLOD2 HMGB1 PARP14
DLG1 MARCKS CCBE1 HEG1 KRT18 SQSTM1 ASAP1 KRT7 CAVIN1 COL4A2 GAPDH HNRNPA2B1 ZNF804A HLA-C IFITM3 STAT1 ITGA3 PLSCR1 MAP1B PPME1 LPP ENO1 YWHAZ HSPH1 YWHAB
DIAPH3 ACTG1 RNF213 ZBTB20 RHOBTB3 RPL35A PODXL FLNA TPT1 SULF1 TMSB10 CD44 RPS6 PARD3B WNT5B MYLK FHIT FOXP1 FNDC3B PTPRG NUCKS1 THBS1 RIGI SAMD12 PKM
LIMA1 DNAJA1 TUBB JUN LYPD6B TFPI TBL1XR1 KRT8 ZNF432 NAV2 SLIT2 MICAL2 MORF4L2 KLF7 DPYD SCD GNAS RPL12 PTPRK RPL5 ANKLE2 ATXN1 ASXL1 TEAD1 RPS8
